Organism: Mus musculus (genes given as human orthologs)
Source: Harmonizome dataset RummaGEO Gene Perturbation Signatures
Set type: gene perturbation
Association: gene-gene perturbation associations by differential expression of genes across RNA-seq samples from NCBI GEO
Measurement: gene expression by RNA-seq

Increased expression (1373):
AANAT ABCA1 ABCA7 ABCC3 ABCD1 ABCD2 ABCF3 ABHD12 ABHD15 ABHD3 ABHD5 ABI1 ABI3 ABR ABTB1 ACADSB ACER3 ACOT8 ACOX3 ACP2 ACTN1 ACTR2 ACTR3 ADAM15 ADAP1
ADAP2 ADGB ADGRE1 ADGRG3 ADIPOR1 ADRA1D ADSS1 AFF2 AGA AGPS AGTRAP AHCYL2 AHNAK AIF1 AIFM2 AIM2 AK8 AKAP10 AKIRIN1 AKR1A1 ALAS1 ALDH1B1 ALDH3B1 ALDH4A1 ALOX5AP
AMBRA1 AMDHD2 AMFR ANGPTL7 ANKFY1 ANKRD13D ANKRD22 ANKRD28 ANKRD44 ANO10 ANTKMT ANXA1 ANXA4 ANXA6 AOAH AOPEP AP2A2 AP3B1 AP3D1 AP3M2 AP5B1 APBB1IP APH1A APLNR APOBEC1
APPL2 APRT AREL1 ARF1 ARFGAP1 ARFGAP2 ARFGAP3 ARG2 ARHGAP17 ARHGAP24 ARHGAP26 ARHGAP31 ARHGAP39 ARHGAP45 ARID3A ARID5B ARL11 ARL4C ARL5C ARL8A ARL8B ARPC1B ARPC2 ARPC4 ARPC5
ARRB2 ARSB ASAH1 ASAP1 ASPNAT ATF6 ATF6B ATG10 ATG101 ATG12 ATG3 ATG7 ATOSB ATP13A2 ATP1B3 ATP6AP1 ATP6AP2 ATP6V0B ATP6V0C ATP6V0D1 ATP6V0D2 ATP6V0E1 ATP6V1A ATP6V1B2 ATP6V1D
ATP6V1E1 ATP6V1F ATP6V1H ATRN ATRNL1 B2M B3GALT4 B3GNT2 B3GNT8 B4GALNT1 B4GALT1 B4GALT5 B4GALT7 B4GAT1 BACE1 BAIAP2 BBLN BCAT2 BCKDHA BID BIN3 BIRC2 BLCAP BLNK BMERB1
BMF BORCS6 BPHL BRAF BRI3 BRK1 BRMS1 BRSK1 BTG4 C11orf68 C14orf119 C19orf12 C19orf38 C1orf216 C1QB C1QC C5orf15 C6orf120 C6orf47 C6orf62 CALR CALU CAMK1 CAMK1D CAMKK2
CAMSAP2 CAMTA2 CANT1 CAPN1 CAPNS1 CAPZA2 CAPZB CARD14 CARD19 CARD6 CASK CASS4 CBL CCDC102A CCDC125 CCDC148 CCL22 CCM2 CCND1 CCND3 CCPG1 CCR1 CCR10 CCR2 CD300A
CD300LB CD300LF CD302 CD33 CD36 CD4 CD44 CD47 CD52 CD63 CD68 CD80 CD82 CD83 CD84 CD86 CDC42 CDIP1 CDK10 CDK20 CDK2AP2 CDK5RAP3 CDKL2 CDO1 CDYL2
CEBPB CEBPD CEP164 CEP350 CERK CERS6 CERT1 CFAP36 CFP CHID1 CHMP1A CHP1 CHPF2 CHST11 CHST12 CHST14 CIB1 CIITA CKAP4 CKB CLCF1 CLCN7 CLDN15 CLEC12A CLEC4D
CLEC5A CLN3 CLN8 CLOCK CLTA CMTM6 CMTM8 CNDP2 CNN2 CNOT8 CNPPD1 CNPY3 COL20A1 COLGALT1 COMMD5 COMT COMTD1 COPE COPRS COPZ1 CORO1B COTL1 COX4I1 CP CPD
CPT1A CRAT CREB3 CREG1 CREG2 CRIPTO CRISPLD2 CRYZL1 CSF1R CSF2RB CST7 CSTB CTNS CTR9 CTSA CTSB CTSD CTSZ CTTNBP2NL CUEDC2 CXCL12 CXCR4 CYB561 CYB561A3 CYB5R1
CYBA CYBC1 CYRIB CYTH1 CYTH4 DAB2 DAP DAPK3 DBN1 DBNL DCLRE1C DCTN6 DDHD2 DDI2 DDOST DEGS1 DENND10 DENND2A DENND4B DGAT1 DGAT2 DGKG DHDH DHRS1 DHX34
DHX38 DIAPH2 DIO2 DISC1 DLL1 DMKN DMXL2 DNAH2 DNAJC13 DNAJC16 DNASE1L1 DNASE2 DNM2 DOCK5 DOCK9 DOK1 DOK3 DPEP2 DPP7 DPP9 DRAM1 DSE DSTN DTNBP1 DTX4
DUSP13A DUSP7 DYNLT2 DYRK1B ECHS1 EDEM1 EDNRB EEF2KMT EEIG2 EFHD2 EHBP1L1 EHD1 EHF ELMOD2 ELOVL1 EMC1 EMILIN1 EMILIN2 EMP1 EMP3 ENHO ENTPD1 ENTPD7 EPHA4 EPHB2
EPHX2 EPM2A ERI3 ERN1 ERO1B ERP29 ERRFI1 ESD ESM1 ETHE1 EVI2A EVI2B EVL EXOC8 EXT1 EZH1 F13A1 FADS6 FAM114A1 FAM117B FAM174A FAM219A FAM222B FAM234A FAM32A
FAM43A FAM89B FAS FBH1 FBRS FBXL2 FBXO16 FBXO22 FCRL2 FCRL5 FES FFAR2 FGD4 FGL2 FGR FHIP1B FIS1 FKBP15 FKRP FLOT1 FLOT2 FNIP2 FOXK1 FPR2 FSD1L
FTL FUCA1 FUCA2 FUT4 FXYD5 FYCO1 FZD1 FZD3 G6PD GAB1 GAB3 GABARAP GAK GALC GALK2 GALNS GALNT7 GALNT9 GAPT GAS7 GBA1 GBE1 GCA GDA GDI2
GGA1 GGTA1 GIGYF2 GLA GLG1 GLIPR1 GLMP GLRX GLTP GLUD1 GM2A GMIP GMPPB GNA12 GNAI2 GNG12 GNGT2 GNPDA1 GNS GORASP1 GORASP2 GOSR1 GPATCH11 GPLD1 GPR107
GPR108 GPR137 GPR15 GPR160 GPR34 GPR82 GPRC5C GPRIN3 GPSM3 GPX1 GPX3 GRAMD1B GRAMD2B GRIA3 GRINA GRK2 GRN GSAP GSN GSR GSTO1 GUCD1 GYS1 HACD3 HACD4
HAGHL HBP1 HCFC1R1 HCLS1 HCST HDDC3 HEATR5B HEBP1 HEXA HFE HGS HGSNAT HIBCH HIF1A HIGD2A HLX HMCN1 HMGCL HMOX1 HMOX2 HOXC6 HPS3 HS1BP3 HSD11B1 HSD17B4
HSDL1 HSPA5 HTR7 HTRA4 HVCN1 HYAL2 HYOU1 IDNK IDUA IER5L IFFO2 IFNAR1 IFNAR2 IFNGR1 IFNGR2 IFT22 IFT57 IGFBP6 IGSF6 IKBKE IKBKG IKZF3 IL10RB IL16 IL17RB
IL18BP IL18RAP IL1R1 IL1RN IL33 IL36G IL4R IL6R ILF2 IMPDH1 INPP4A IQSEC1 IQSEC2 IRAG2 IRAK2 IRAK4 IRF2BP2 IRF8 ISCU IST1 ITGA1 ITGA4 ITGA8 ITGAM ITGB2
ITGB5 ITGB8 ITM2B IVD IVL JDP2 JPH3 KBTBD11 KCNAB1 KCNH5 KCNJ2 KCNK13 KCTD20 KDM5B KDM7A KDR KIAA0319L KIAA0513 KIAA0930 KIAA2013 KIF13B KIF3B KLC4 KLF3 KLHL2
KLHL35 KLHL36 KMO LAMP1 LAMP2 LAMTOR1 LAMTOR4 LAPTM4A LAPTM5 LARGE1 LASP1 LBH LCA5 LDLRAD4 LDLRAP1 LFNG LGALS8 LGMN LIMD2 LIPA LITAF LMAN2 LMTK1 LNPEP LOXL3
LPAR6 LPCAT1 LPCAT2 LPIN2 LRCH4 LRG1 LRMDA LRP1 LRPAP1 LRRC25 LRRC41 LRRC61 LRRC8D LRSAM1 LSM10 LST1 LTB4R LY6E LYN LYST M6PR MACIR MAF MAG MAN1A1
MAN1C1 MAN2A1 MAN2B2 MANF MAOA MAP1LC3B MAP2 MAP2K4 MAP3K1 MAP3K14 MAP3K3 MAPK13 MAPK14 MAPK3 MAPKAPK2 MAPKAPK3 MARCHF1 MARCKS MAX MBNL1 MBNL2 MCEE MCUB MERTK MESD
MFHAS1 MFSD1 MFSD11 MFSD12 MGAM MGAT1 MGAT2 MGRN1 MGST1 MIA2 MIA3 MID1IP1 MINK1 MIP MITF MLXIPL MLYCD MMP13 MMP19 MMP27 MMP8 MOCOS MOCS1 MOK MOSPD1
MPC1 MPP1 MPPE1 MRC1 MRM2 MROH1 MRPL33 MRTFA MS4A14 MS4A4A MS4A7 MS4A8 MSRA MSRB1 MTM1 MTMR3 MTUS1 MVP MYADM MYCBP2 MYDGF MYO1B MYO1F MYO1G MYO9B
MYOZ1 MYRF NACC2 NADK NAGA NAGK NAGLU NAGPA NAPEPLD NAPSA NAT9 NAV2 NBEA NBEAL2 NCEH1 NCF1 NCF4 NCK1 NCKAP1L NCKAP5 NCKAP5L NCLN NCSTN NDFIP1 NDST1
NDUFA13 NECAP2 NEDD9 NEURL1 NFAM1 NFE2L1 NFKBIA NHLRC3 NIBAN1 NIBAN2 NIN NINJ1 NLGN1 NOD1 NOTCH1 NOTCH2 NPC2 NPTN NQO2 NR1H3 NRG2 NRG4 NRP1 NRP2 NRROS
NSG2 NT5DC2 NTNG2 NTPCR NUAK2 NUBP2 NUMB NXPE4 OLFM1 OPRM1 OR1I1 OR2W1 OR9A4 ORAI1 ORAI3 OS9 OSBP OSGIN1 OST4 OSTF1 OSTN OTOGL OTULINL P2RX4 P2RX7
P2RY13 P2RY14 P2RY6 P3H1 P4HB PACC1 PACRG PAG1 PAOX PAPSS2 PARP14 PARP8 PBXIP1 PCCB PCDHB15 PCMTD1 PCSK7 PCYOX1 PCYOX1L PCYT1A PDE1B PDE8A PDGFC PDIA3 PDIA4
PDIA6 PDLIM5 PDXK PEX10 PEX26 PEX5L PFKFB3 PGAP6 PGD PGLYRP1 PGS1 PHAF1 PHF1 PHYHD1 PI4K2A PIEZO1 PIGC PIGZ PIK3AP1 PIK3CD PIK3IP1 PIK3R6 PILRA PIP5K1C PISD
PITPNA PKN1 PLA2G15 PLBD2 PLCB1 PLD1 PLD3 PLD4 PLEC PLEKHG1 PLEKHG3 PLEKHM2 PLIN2 PLIN3 PLOD3 PLPP5 PLTP PMM2 PNKP PNP PNPLA2 PNPLA7 POGLUT3 POLD4 POLM
POMGNT2 POMK POU2F2 PPM1F PPM1H PPP1R21 PPP2R5A PPP3CA PPT1 PPT2 PRAM1 PRDM1 PRDX5 PREX1 PRICKLE4 PRKCD PRMT2IP PROZ PRPF18 PRR13 PRR5 PSAP PSD4 PSEN1 PSEN2
PSTPIP1 PTAFR PTGER2 PTGES PTK7 PTPN1 PTPN22 PTPN6 PTPRC PTPRM PTPRN PWWP2B PXK PXN PYGO2 RAB11FIP5 RAB20 RAB24 RAB27A RAB31 RAB32 RAB3D RAB3IL1 RAB5B RAB5C
RAB6B RAB8A RABAC1 RABEP2 RABGGTA RAC2 RAF1 RALGDS RAMP1 RANBP10 RAP2B RARA RARG RASA4 RASGRP2 RASGRP4 RASSF2 RASSF3 RASSF4 RASSF5 RBM47 RBMS1 RCBTB2 REEP3 RENBP
RERE RETREG3 RFX5 RGS14 RGS19 RGS2 RGS8 RHBDD1 RHBDF2 RHOG RHOQ RIC8A RILPL2 RIN3 RIOK3 RIPK1 RNASE10 RNASE4 RNASEL RND1 RND3 RNF111 RNF149 RNF166 RNF185
RNF217 RNF43 RNH1 RNPEP ROGDI RP2 RPH3A RPS6KA1 RREB1 RTF2 RTN3 RTN4RL1 RYK S100A11 S1PR2 SAMD11 SAMD8 SAMHD1 SATB1 SCARB1 SCIMP SCML2 SCP2 SDC1 SDC2
SDCBP SDCCAG8 SDF2L1 SDF4 SDHAF2 SEC14L3 SEC16A SEC22B SEC24A SEC61B SEC61G SEL1L SELE SELENOF SELENON SELENOP SELENOS SELPLG SEM1 SEMA4D SERF2 SERP1 SESN2 SESTD1 SETBP1
SFT2D1 SFT2D2 SFXN5 SGK1 SGPL1 SGSH SH3BGRL3 SH3BP1 SH3BP2 SH3KBP1 SH3TC1 SHARPIN SHISA5 SHLD1 SHTN1 SIDT2 SIPA1L1 SIPA1L2 SIPA1L3 SIRPA SIRT7 SLC12A9 SLC15A3 SLC16A9 SLC17A5
SLC23A2 SLC25A29 SLC25A35 SLC25A37 SLC25A44 SLC25A45 SLC26A1 SLC26A11 SLC29A3 SLC2A6 SLC30A4 SLC31A2 SLC33A2 SLC35B2 SLC35B4 SLC35C1 SLC35E1 SLC35F6 SLC37A2 SLC38A12 SLC38A7 SLC39A11 SLC39A7 SLC40A1 SLC43A2
SLC44A2 SLC61A1 SLC66A1 SLC66A3 SLC8B1 SLC9A7 SLC9A9 SMCR8 SMIM12 SMIM14 SMIM24 SMPD2 SNAPIN SND1 SNRK SNTB1 SNTB2 SNX15 SNX18 SNX2 SNX20 SNX29 SNX8 SOAT1 SOCS3
SORT1 SOX12 SP100 SPCS2 SPEN SPG21 SPHK2 SPI1 SPIC SPOP SPP1 SPPL2B SPRING1 SPRYD3 SPSB2 SPTLC1 SPTLC2 SQOR SQSTM1 SRD5A3 SRGN SRP72 SRP9 SSH2 SSH3
SSR1 SSR3 SSR4 SSU72 ST14 ST18 ST6GALNAC6 STAB1 STAB2 STARD5 STARD8 STARD9 STAT1 STAT2 STAT6 STIM2 STK10 STK24 STOM STOML1 STT3A STX16 STX18 STX5 STX7
STX8 STXBP2 SULT1A1 SUMF1 SUN2 SURF1 SURF4 SUSD6 SYN1 SYNE1 SYNGR2 SYNJ1 SYTL1 TAFAZZIN TALDO1 TANK TAPBP TARM1 TBC1D13 TBC1D16 TBC1D20 TBC1D22A TBC1D23 TBC1D24 TBC1D2B
TBC1D5 TBKBP1 TCIRG1 TCN2 TCP11L2 TCTA TDRD12 TECPR1 TEP1 TEPSIN TESK1 TESK2 TET2 TEX2 TEX264 TFE3 TFEC TGFBI TGFBR1 TGFBRAP1 TGIF1 THBS1 THEMIS2 THRB TIFA
TIGAR TIMM10B TIMP1 TIMP2 TINAGL1 TIPE2 TLE3 TLR1 TLR2 TLR4 TLR7 TLR8 TLR9 TM4SF19 TM7SF3 TMA16 TMBIM6 TMED1 TMED10 TMED3 TMED4 TMED9 TMEM106A TMEM117 TMEM132A
TMEM140 TMEM141 TMEM156 TMEM185A TMEM192 TMEM214 TMEM219 TMEM220 TMEM229B TMEM248 TMEM258 TMEM35B TMEM37 TMEM38A TMEM38B TMEM42 TMEM43 TMEM50A TMEM50B TMEM51 TMEM63A TMEM86A TMEM87B TMSB4X TMUB2
TMX4 TNFAIP2 TNFRSF14 TNFRSF1A TNFRSF1B TNFRSF21 TNFSF12 TNFSF13 TNFSF14 TNIP1 TNIP3 TNNT3 TOB2 TOM1 TOR1A TOR1AIP1 TOR4A TP53INP2 TPCN2 TPD52 TPP1 TRABD TRAF3IP2 TRAPPC2L TREX1
TRIM11 TRIM13 TRIM25 TRIO TRIP4 TRPS1 TRUB2 TSC22D4 TSEN34 TSHZ3 TSPAN14 TSPAN31 TSPOAP1 TSPYL2 TWF2 TXN2 TXNDC11 TXNDC15 TXNIP TXNL4B TYROBP UAP1L1 UBA5 UBAC2 UBAP1
UBASH3A UBE2F UBE2G2 UBE2H UBE2W UBL3 UBL5 UBTD1 UCK2 UCN UCP2 UFL1 UGDH UGGT1 UGP2 UNC93B1 USE1 USF1 USO1 USP35 USP47 UST UVRAG VAPA VASN
VASP VAV1 VCAM1 VDAC2 VIPAS39 VPS11 VPS13C VPS26A VPS26C VPS33A VPS4B VSIR WASHC2C WDFY2 WDR35 WDR41 WDR7 WDR81 WFS1 WIPI1 XAF1 XBP1 XPNPEP2 XYLT2 YPEL2
YPEL3 ZBTB3 ZBTB34 ZBTB4 ZBTB7A ZBTB7B ZC3H12D ZC3H3 ZCCHC3 ZDHHC9 ZEB2 ZFYVE26 ZFYVE28 ZNF217 ZNF384 ZNF513 ZNF516 ZNF652 ZNF703 ZNF710 ZNF839 ZNFX1 ZSWIM8

Decreased expression (872):
ABCA5, ACSF2, ACSL3, ACSL4, ACTL6A, ADAM11, ADD3, ADGRA3, ADGRL1, ADGRL2, ADISSP, ADK, AEBP2, AHCTF1, AK2, AKAP11, AKR1E2, AKT3, ALAD, ALMS1, AMER1, AMMECR1, AMZ2, ANGEL2, ANGPT1,
ANK3, ANKRD6, ANP32B, ANP32E, AOC2, AP1S3, APOLD1, AQP1, ARHGAP11A, ARHGAP12, ARHGAP21, ARHGAP29, ARHGAP33, ARHGAP35, ARHGEF5, ARL5B, ARMCX1, ARMCX6, ASF1B, ASPH, ASPM, ATAD5, ATIC, ATP11C, ATP2A2,
ATP2B4, BAG2, BAHCC1, BARD1, BCL11A, BCOR, BEND3, BEX3, BICD1, BIRC5, BLM, BORA, BRCA2, BSPRY, BUB1B, C12orf56, C1QTNF12, C5orf24, C9orf40, CA13, CA2, CA3, CACNB2, CAD, CALCRL,
CAMKK1, CAND1, CAPRIN2, CASP8AP2, CAVIN1, CBFB, CBX1, CBX3, CBX5, CCDC112, CCDC120, CCDC134, CCDC34, CCDC68, CCHCR1, CCNA2, CCNB1, CCNB2, CCNYL1, CCP110, CD55, CDC14A, CDC25B, CDC25C, CDC42BPA,
CDC50B, CDCA3, CDCA7, CDCA8, CDH24, CDK1, CDK16, CDK17, CDK2AP1, CDK6, CDKL5, CDKN2C, CDR2, CELF1, CENPA, CENPC, CENPF, CENPH, CENPK, CENPN, CENPP, CENPQ, CEP126, CEP170B, CEP192,
CEP57, CEP76, CEP78, CEP83, CFAP54, CGAS, CHAF1A, CHAF1B, CHCHD6, CHCHD7, CHML, CIMAP1B, CIP2A, CISD1, CKAP2, CLIC4, CLIC5, CLSPN, CLTB, CMAS, CMC2, CMTM4, CNBP, CNOT6, CNTD1,
CNTF, CNTLN, COBLL1, COL4A1, COPS4, COQ6, COX20, COX6B2, COXFA4, CPSF2, CRABP2, CREBRF, CREBZF, CRIM1, CRIP1, CRIP2, CRK, CSRP1, CTDSPL, CTNNA1, CTNNAL1, CTNNB1, CTPS1, CTSE, CYP46A1,
CYP4B1, DACH1, DAPP1, DBF4, DCAF1, DCAF12, DCTPP1, DCUN1D1, DDAH2, DDX21, DDX43, DEK, DENND2C, DENND5B, DENND6A, DEPDC1B, DGKI, DHFR, DHX15, DHX33, DIAPH3, DIDO1, DLG3, DMD, DNAAF2,
DNAJC21, DNAJC9, DNMT1, DNMT3B, DNPH1, DOT1L, DSCC1, DTL, DUSP10, DUSP4, DUT, DYNC2H1, E2F3, E2F4, E2F7, EDA2R, EFCAB14, EFCAB5, EFNB3, EFTUD2, EGR3, EHD2, EIF1AX, EIF2D, ELF1,
ELF2, ELP4, EMID1, ENPP4, ENPP5, EOGT, EPB41L5, EPCAM, EPDR1, EPOR, ERCC5, ERLN, ESAM, ESPL1, ETAA1, ETNK1, ETV4, EWSR1, EXO1, EXOSC2, EXOSC8, EXTL1, EZH2, F2R, F2RL3,
FADS1, FAM133B, FAM181B, FAM184A, FAM199X, FBL, FBXL14, FBXO2, FBXO8, FBXO9, FBXW7, FEM1B, FGD1, FGF10, FGF22, FGFR1, FHL1, FKBP9, FLYWCH2, FMR1, FOCAD, FOXM1, FOXN3, FUBP1, FUBP3,
FUNDC2, G3BP1, GABPB1, GABPB2, GATA2, GATAD1, GBX2, GCHFR, GCNT2, GEMIN8, GIMAP1, GLE1, GLUL, GMDS, GMPR, GOLM2, GOLT1B, GPAM, GPD2, GPR161, GPR174, GPRASP3, GRHL1, GRIK5, GRK3,
GSTK1, GSTT1, GTF2H3, GTF3C2, GULP1, H1-0, H1-10, H2AX, H2AZ1, HACE1, HAUS4, HAUS6, HAUS7, HDGF, HEATR5A, HEG1, HELLS, HEMGN, HERC3, HINFP, HK1, HLA-DMA, HMCES, HMGB1, HMGB2,
HMGB3, HMGN1, HMGN5, HNRNPA0, HNRNPA2B1, HNRNPA3, HNRNPD, HNRNPF, HNRNPH3, HNRNPK, HNRNPU, HOOK1, HOXA6, HS6ST2, HSP90AA1, HTATSF1, HTR2A, HUS1, HYCC1, IARS1, ICA1, ICAM4, IFIT2, IKZF4, IL12A,
IL27RA, ILF3, IMPDH2, ING5, INKA2, INO80C, INPP5B, INTS1, IPO11, IPO5, IPO9, IQGAP3, ISCA1, ISOC1, ISY1, ITGA2B, ITIH5, ITM2A, IVNS1ABP, JAM2, JMY, JSRP1, KAT6A, KCNAB3, KCNJ11,
KCNK5, KDM1A, KHSRP, KIF11, KIF14, KIF15, KIF22, KIF2A, KIF4A, KIT, KLF8, KLHDC2, KLHL23, KLHL6, KNL1, KNSTRN, KPNA7, KRIT1, KSR1, KTN1, L2HGDH, LARP1B, LARP7, LDAF1, LGALS9,
LIG1, LMBRD2, LMNB1, LONRF1, LPAR4, LRP8, LRRC66, LRRCC1, LRWD1, LSM14A, MAD2L1, MAD2L2, MAMDC2, MAP3K13, MAP3K7, MAP7, MAP7D2, MARCHF6, MAST4, MASTL, MAT2A, MBTD1, MCHR1, MCM2, MCM3,
MCM4, MCM5, MCM6, MCM7, MECOM, MEIS1, MELK, MEX3A, MEX3C, MFSD2B, MKI67, MLF1, MLLT3, MMRN1, MMS22L, MND1, MNS1, MORC4, MPP2, MPRIP, MROH2A, MSH2, MSH3, MSI2, MSX1,
MTARC2, MTCL2, MTFR2, MTHFD1, MTMR11, MYBL1, MYCN, MYCT1, MYEF2, MYLK3, NADK2, NAP1L1, NAP1L3, NASP, NCAPD2, NCAPG2, NCAPH, NCAPH2, NCOA7, NDE1, NDUFAF7, NEDD4, NEFH, NEIL3, NEK2,
NEURL1B, NEUROD4, NF1, NFATC2IP, NFIA, NFYA, NFYB, NIPAL3, NLRC3, NMNAT2, NMT2, NOC2L, NOL4L, NOP58, NPAT, NPL, NR4A1, NR4A2, NRARP, NREP, NRGN, NRIP1, NSMCE4A, NT5C3A, NT5C3B,
NT5DC1, NT5DC3, NUCKS1, NUDT12, NUDT7, NUDT9, NUF2, NUP155, NUP205, NUP54, NUP85, NUSAP1, NWD1, NXF1, OCIAD2, ORC1, ORC6, ORMDL3, OSBPL1A, OSGEPL1, OTUB2, OTUD7B, OXCT1, P2RX6, PABPN1,
PACSIN3, PALM3, PALS2, PANK1, PAQR4, PARM1, PAXIP1, PBK, PBX3, PC, PCDH7, PCGF3, PCK2, PCLAF, PCNA, PCNP, PCNT, PCYT1B, PDCD1LG2, PDE12, PEX11A, PFAS, PGAP4, PGM2L1, PGRMC1,
PHC1, PHETA2, PHF10, PHF14, PHF19, PHLDB1, PHLPP2, PHTF1, PIF1, PIGF, PIMREG, PITPNC1, PKN2, PLA2G4A, PLAAT3, PLCB3, PLCH1, PLEKHA8, PLGRKT, PLK4, PLS3, PLXNC1, PNPLA8, PODXL, POFUT3,
POGZ, POLA1, POLA2, POLE, POLE3, POLR2H, POM121C, POR, PPIC, PPIF, PPM1E, PPP1R15A, PRADC1, PRC1, PRDX4, PRICKLE1, PRIM1, PRIM2, PRKAG3, PRKAR2A, PRKCE, PRKCH, PRP4K, PRPS1, PRR11,
PRRG4, PSAT1, PSD3, PSIP1, PSRC1, PTAR1, PTGER4, PURA, PURB, RAB11A, RAB23, RAB38, RAB4A, RABGEF1, RAD21, RAD51C, RAD54L, RAI14, RAP1GAP, RASA1, RASGEF1B, RBBP6, RBBP8, RBL1, RCC2,
RDX, RFC3, RFC5, RFK, RGS1, RHBDD2, RHNO1, RHOF, RIF1, RIOK1, RIPK4, RIPOR1, RNASE12, RNF144B, RNF168, RNF225, RO60, ROCK2, RPA2, RPRD1B, RPS6KL1, RRAGB, RRM1, RRP8, RUNDC3B,
RUNX3, SAMD4B, SAPCD2, SCAI, SCOC, SCRN1, SEH1L, SEMA7A, SENP1, SENP6, SEPTIN8, SERINC3, SETD7, SFPQ, SFRP2, SGCB, SGMS1, SHANK3, SHFL, SHROOM4, SIAH2, SIK3, SINHCAF, SIVA1, SKA2,
SKA3, SKP1, SLAIN1, SLAMF1, SLBP, SLC16A12, SLC18A2, SLC19A2, SLC1A4, SLC1A5, SLC20A1, SLC22A3, SLC26A9, SLC2A3, SLC35G1, SLC38A2, SLC39A10, SLC41A1, SLC43A1, SLC46A3, SLC7A1, SLC7A4, SLC7A5, SLC8A1, SLC9A5,
SLCO2B1, SMARCA2, SMC1A, SMC2, SMC4, SMC5, SMIM1, SMIM10L1, SMIM5, SMPDL3B, SMYD2, SOAT2, SOCS7, SOD1, SORBS1, SORD, SPA17, SPC24, SPC25, SPEF1, SPIN4, SPNS2, SPRED1, SPRY1, SPTA1,
SRD5A1, SREBF2, SRSF1, SRSF10, SRSF6, SRSF7, STARD4, STAT5A, STIL, STK35, STK38L, STMN1, STON1, STXBP1, SUMO2, SUN3, SUPT16H, SUSD1, SUV39H2, SYNCRIP, SYNGR4, SYTL5, TAC4, TAP2, TARDBP,
TARS3, TBXA2R, TCAF1, TCEAL9, TCF12, TCF15, TCF19, TCOF1, TDRD3, TEK, TENM4, TET1, TEX30, TFAM, TFDP2, TFPI, TGFBR3, THBD, TICRR, TIE1, TIMELESS, TIPIN, TJP1, TK1, TMCO1,
TMEM63B, TMEM64, TMEM9, TMOD1, TMOD3, TMPO, TMTC3, TMTC4, TNFRSF12A, TNFSF10, TNK2, TOP2A, TOPBP1, TP53BP1, TPM1, TPX2, TRIM24, TRIM35, TRIM44, TRIM59, TRIM6, TRIM7, TRIP6, TRPM7, TSC22D1,
TSHZ1, TSN, TTBK2, TTC27, TTC39A, TTC39B, TTLL10, TTLL3, TUBB, TUBB4B, TUFT1, TUT4, TWIST1, TYMS, U2AF1, UBE2E3, UBE2L6, UBE2T, UBE3C, UBN1, UBR7, UBXN2A, UHRF1, ULBP1, UNC119,
UROD, USF3, USP1, USP39, USP49, USP54, USP6NL, VAMP3, VAMP5, VANGL2, VARS1, VLDLR, VPS13A, VPS54, VWA7, VWF, WDR62, WDR76, WEE1, WRNIP1, XK, XRCC5, YAE1, YAF2, YARS1,
YBX1, YIPF4, YOD1, YWHAZ, ZBTB10, ZBTB8A, ZC3H7B, ZCCHC2, ZCCHC24, ZDHHC15, ZDHHC21, ZFP57, ZFP91, ZFPM1, ZGRF1, ZMYM4, ZMYND11, ZNF367, ZNF512, ZNF521, ZNF664, ZPBP2

Gene list: GSE154464_1_v_2_cdk6_mouse
rna seq hpclsk cdk6 wt replicate strain background c57bl/6n haematopoetic stem/progenitor cells /variation untransformed vs rna seq hpclsk cdk6 ko replicate strain background c57bl/6n haematopoetic stem/progenitor cells /variation untransformed (RummaGEO, )
Study: GSE154464
Link: https://rummageo.com/term-search?q=GSE154464
